Set: CPC014 PC3 24H-bl-052-10.0
Species: Homo sapiens
Database: Enrichr library LINCS L1000 Chem Pert
Set type: genes differentially expressed after treatment with a drug or compound
Resource: https://clue.io/

Up-regulated or higher (50):
ABHD2 ACTL8 ADRA1A AHNAK AKT1 ALDH9A1 AOX1 APOE ASXL2 BABAM2 BBS4 BTF3 CCHCR1 CDC25B CDC40 CDKN2D CEP72 CLDN7 COCH COLGALT2 COMT CORIN CREB3L1 CTAGE11P CYB5B
DCAF11 DNAJB2 DNASE1L1 DPT DRD1 DUSP4 DYRK1B EI24 EMC7 ESR1 F7 GAPDH GNAT1 GP9 GRN HEBP1 HLF HLTF KCNJ12 NALF2 NOS3 PDE4DIP REX1BD SHC1 SZRD1

Down-regulated or lower (31):
- ALDH3A2 (aldehyde dehydrogenase 3 family member A2)
- ANXA2P3 (annexin A2 pseudogene 3)
- CACNA1I (calcium voltage-gated channel subunit alpha1 I)
- CALM3 (calmodulin 3)
- CBS (cystathionine beta-synthase)
- CYP2E1 (cytochrome P450 family 2 subfamily E member 1)
- DECR2 (2,4-dienoyl-CoA reductase 2)
- DICER1 (dicer 1, ribonuclease III)
- DTNA (dystrobrevin alpha)
- FBXO11 (F-box protein 11)
- FGF2 (fibroblast growth factor 2)
- GZMK (granzyme K)
- HAVCR1 (hepatitis A virus cellular receptor 1)
- ITGA2 (integrin subunit alpha 2)
- LDLRAP1 (low density lipoprotein receptor adaptor protein 1)
- LHPP (phospholysine phosphohistidine inorganic pyrophosphate phosphatase)
- MAP4K4 (mitogen-activated protein kinase kinase kinase kinase 4)
- MLEC (malectin)
- OPRM1 (opioid receptor mu 1)
- OR10J1 (olfactory receptor family 10 subfamily J member 1)
- PAIP1 (poly(A) binding protein interacting protein 1)
- PPP1R7 (protein phosphatase 1 regulatory subunit 7)
- PVR (PVR cell adhesion molecule)
- RPS6KA1 (ribosomal protein S6 kinase A1)
- SERPINA6 (serpin family A member 6)
- SLC26A1 (solute carrier family 26 member 1)
- ST6GAL1 (ST6 beta-galactoside alpha-2,6-sialyltransferase 1)
- TMT1A (thiol methyltransferase 1A)
- TNFRSF21 (TNF receptor superfamily member 21)
- TP53BP2 (tumor protein p53 binding protein 2)
- ZNF10 (zinc finger protein 10)
